CPC012 VCAP 24H-mls-0435555.0001-10.0
Homo sapiens, Enrichr library LINCS L1000 Chem Pert

Set type: genes differentially expressed after treatment with a drug or compound
Resource: https://clue.io/

Up-regulated or higher (23):
- ITGBL1 (integrin subunit beta like 1)
- AURKA (aurora kinase A)
- ARSD (arylsulfatase D)
- XK (X-linked Kx blood group antigen, Kell and VPS13A binding protein)
- CAPRIN1 (cell cycle associated protein 1)
- MELK (maternal embryonic leucine zipper kinase)
- BSPRY (B-box and SPRY domain containing)
- CCHCR1 (coiled-coil alpha-helical rod protein 1)
- DICER1 (dicer 1, ribonuclease III)
- ADH5 (alcohol dehydrogenase 5 (class III), chi polypeptide)
- NOC2L (NOC2 like nucleolar associated transcriptional repressor)
- PTK2B (protein tyrosine kinase 2 beta)
- POLG2 (DNA polymerase gamma 2, accessory subunit)
- KCND3 (potassium voltage-gated channel subfamily D member 3)
- RPAP1 (RNA polymerase II associated protein 1)
- LOC100170939
- NREP (neuronal regeneration related protein)
- HSPH1 (heat shock protein family H (Hsp110) member 1)
- ZNF586 (zinc finger protein 586)
- METTL4 (methyltransferase 4, N6-adenosine)
- DNAI2 (dynein axonemal intermediate chain 2)
- HSP90B1 (heat shock protein 90 beta family member 1)
- PDE4DIP (phosphodiesterase 4D interacting protein)

Down-regulated or lower (12):
DYNC2LI1, ODR4, ZSCAN12, CPNE3, PLXND1, CETN3, UTP25, APAF1, CMPK1, ZNF862, ZSCAN16, L1CAM
